Ifosfamide-143 mg/kg in Saline-Rat-Spleen-3d
Rattus norvegicus, Enrichr library DrugMatrix

Set type: genes differentially expressed in rat or human cells and tissues after a compound
Resource: https://ntp.niehs.nih.gov/drugmatrix/

Up-regulated or higher (352):
Abcc1 Abi3bp Acaa2 Acp5 Acta2 Adamtsl2 Adamtsl4 Adgre5 Adprs Aif1 Ak3 Akr1a1 Akr1b1 Akt1 Aldh3a2 Anapc5 Anpep Anxa1 Anxa5 Apoa1 Apobec1 Apoe Arfgef1 Arhgdib Arpc1b
Asah1 Atp1b1 Atp1b3 Atp5f1d Atp5mc1 Atp5mc2 Atp5mc3 Atp5pb Atp5po Atp6v1a Bcap31 Bin1 Brd2 Bri3 Bsg Btf3 Bzw2 C17h6orf62-ps1 C1h19orf12 C1qa C1qb C1qc C1s Calm2 Canx
Capg Cav1 Cavin1 Cavin3 Ccdc47 Ccl6 Ccni Cd36 Cd40 Cd48 Cd53 Cd63 Cd8a Cdc42 Cdh1 Cept1 Cfl1 Chd4 Cinp Clic2 Clic5 Clu Cnpy3 Coa4 Col4a1
Col6a1 Colec12 Copa Copb2 Cops4 Cops9 Coro1b Cotl1 Cox5a Cox7a2l Cp Creg1 Csrp1 Cstb Ctla2a Ctsc Ctsd Ctsf Ctss Ctsz Cxcl10 Cxcl11 Cxcl12 Cxcl9 Ddx27
Degs1 Dlg1 Dnase1l3 Dock8 Dpp7 Dstn Dusp3 Ece1 Eef1b2 Eef1g Ei24 Enc1 Enpp2 Ets1 Eva1b Fabp4 Fads1 Fam237a Fat1 Fbln5 Fcgr3a Fcgrt Fcna Fermt3 Fth1
Fxyd2 G0s2 Gask1b Gbp2 Gdi2 Ggh Gja1 Glmp Glul Gnai3 Gngt2 Golga7 Gpm6a Gpnmb Gpr88 Gpx8 Grn Gsta3 Gstt1 Gstt3 Hadhb Hck Herpud1 Hexa Hip1
Hmgn3 Hmox1 Hnrnpa1 Hnrnpf Hnrnpk Hnrnpm Hsbp1 Hspa5 Hspa8 Htra1 Id2 Id3 Igfbp3 Il2rg Il33 Il6st Impact Inpp5b Irf1 Itgb2 Itm2c Jchain Kank1 Kdelr2 Klf4
Pnp Lamp1 Lamp2 Lamtor2 Laptm4b Laptm5 Lck Lcp1 Lix1l LOC100910973 LOC120101643 LOC366772 LOC685020 Loxl1 Lrg1 Lrp1 Ltbp4 Ly86 Lyar Lyz2 Maf Map3k12 Marcks Marcksl1 Med6
Mfge8 Mgp Mpc1 Mrfap1 Mrpl32 Mxd4 Myh9 Nap1l4 Ncoa1 Ndfip1 Nedd4 Nfe2l2 Cbfb Ninj1 Nisch Nnt Npc2 Npm1 Nr1h3 Nr2f2 Nrep Nup88 Ostf1 P4ha1 P4hb
Paqr6 Pcbp1 Pcolce Pdia3 Pdia4 Phlda3 Pik3cd Pilrb2l2 Pkdcc Plaat3 Plac8 Plbd2 Plpp3 Pnrc2 Pon2 Ppfibp1 Ppp1ca Ppp2cb Ppp2r1b Prdx1 Prex1 Prpf3 Prr14l Psma1 Psmb10
Psmb9 Ptpn7 Ptprc Ptpro Pttg1ip Rab11b Rab5if Rai14 Ranbp9 Rapgef5 Rarres2 Rcn3 Rheb Ripk1 Rnase4 Rnaset2 Rnf130 Rpl10 Rpl10a Rpl23 Rpl6 Rps19 Rps20 Rraga RT1-Da
Rtcb Rtn1 Scn7a Scp2 Sdcbp Selenop Selenow Septin1 Septin2 Septin4 Serp1 Serpinb9 Serping1 Sft2d1 Sh3bgrl3 Shisa5 Skap2 Slc25a36 Slc38a6 Slc40a1 Slc48a1 Slco2b1 Smim7 Snw1 Snx2
Snx33 Spcs3 Spic Sptbn1 Srsf11 Srsf5 Stat3 Tagln Tagln2 Taldo1 Tarbp2 Tbc1d2b Tgfbr1 Tgoln2 Thoc5 Timp2 Tjp1 Tmbim6 Tmed2 Tmem176a Tmem51 Tmem65 Tns1 Tpm2 Tpm4
Tpp1 Tram1 Trim5 Tsc22d1 Tspan3 Tuba1b Txn1 Txnip Tyrobp Unc93b1 Vamp5 Vcam1 Vdac2 Vegfa Vmp1 Vps29 Vsir Wipf1 Wsb2 Ybx1 Yipf5 Ythdf3 Zbtb7a Zfp36l1 Zfp36l2
Zfp414 Zfp868

Down-regulated or lower (248):
Abcb10 Abcb6 Abhd8 Abtb1 Adora3 Alad Alas2 Alox15 Amfr Ankrd13c Anp32e Ap2m1 Arf5 Arhgap11a Arhgap45 Arhgef18 Arl5c Asic3 Asns Asxl1 Atg16l1 Atosb B3GNT1 Baat Banf1
Bcas2 Bnip3l Bpgm Btg2 C1h9orf40 Ca2 Capn15 Carhsp1 Casp2 Ccna2 Cd37 Cd74 Cdca8 Cdk1 Cdkn2c Cdr2 Cenpt Chst10 Ckap5 Clk3 Clns1a Cnppd1 Cpeb4 Cr1l Dapk1
Ddx24 Ddx39a Dennd4b Dhrs1 Dhrs11 Diaph1 Dnajc9 Dohh Dot1l Dusp2 Dut Eif3h Eif4e2 Eln Emb Faap24 Fam117a Fam98a Fbxo7 Fcmr Fech Fen1 Flna Fn3k Furin
Gadd45a Gars1 Gata1 Gclm Gda Ghdc Gle1 Glod5 Gmfg Gpcpd1 Gsta2 Gypc Haus4 Hbs1l Hdac1 Hemgn Hip1r Hk1 Hmbs Hmga2 Hmgb2 Hrg Ibsp Ifrd2 Il16
Incenp Inhbe Ip6k1 Isca1 Itpa Katnbl1 Kcna2 Kcnn4 Kel Khk Kifc1 Kmt2b Lage3 Lig1 LOC120102456 LOC685548 Lsm5 Lsp1 Lyl1 Macroh2a1 Med1 Memo1 Mgat3 Minpp1 Mki67
Mknk1 Mkrn1 Mmp14 Mmp2 Mpp1 Mpst Mrpl28 Mrps5 Msl2 Mta2 Mthfd2 Mybl2 Ncapd2 Ndufa5 Nedd4l Nfe2 Nptxr Nsun2 Nup210 Nxt1 Pabir1 Pan3 Papss1 Pck2 Pecr
Phospho1 Pitpnm1 Pklr Popdc2 Ppp1r9b Ppp4r3a Prc1 Prdx2 Prf1 Prg2 Prph Prpsap2 Psma5 Psmc2 Psme1 Psme4 Ptp4a3 Ptpa Ptpn6 Pts Racgap1 Rbbp6 Rbm10 Rec114 Rfc1
RGD1561181 RGD1563521 RGD1564906 Rnf10 Rnps1 Rpl32 Rps10 Rps11 Rps15 Rps17 Rps3a Rps6 Rps8 Rrm1 Rrp7a Rsad2 S100a4 S100a9 Sars1 Scn4a Septin5 Serbp1 Serpini2 Sert1 Sf3b2
Shmt2 Slpi Smad5 Smox Son Sparc Srd5a3 Srrm2 Stk10 Stk38 Stmn1 Stmp1 Sub1 Syk Tacr1 Tcp11l2 Tfrc Tmcc2 Tmem14c Tmem256 Tmod1 Tmpo Tnf Top1 Tprg1l
Tpt1 Trak2 Trim27 Tsc22d4 Tubb4b Tubb5 Ube2b Ubqln4 Ucp2 Uhrf2 Uqcrh Urah Urod Usp5 Usp7 Vim Vps51 Wbp2 Xpo7 Ybx3 Ypel3 Ypel4 Zfand6
